Gene list: BRD-K94176593_TWS-119_BT20_3_h_3.33_um
Species: Homo sapiens
Database: Harmonizome dataset LINCS L1000 CMAP Signatures of Differentially Expressed Genes for Small Molecules
Set type: small molecule perturbation
Association: gene-small molecule associations by differential expression of gene following small molecule perturbation
Measurement: gene expression by L1000 assay

Increased expression (17):
- 1060P11.3
- CFD (complement factor D)
- CLDN10 (claudin 10)
- DEFB1 (defensin beta 1)
- EPHA4 (EPH receptor A4)
- FBLN1 (fibulin 1)
- KLK6 (kallikrein related peptidase 6)
- LCN2 (lipocalin 2)
- MAN1A1 (mannosidase alpha class 1A member 1)
- NEB (nebulin)
- PPP1R3C (protein phosphatase 1 regulatory subunit 3C)
- PRKCQ (protein kinase C theta)
- RAB2A (RAB2A, member RAS oncogene family)
- RNASE1 (ribonuclease A family member 1, pancreatic)
- S100P (S100 calcium binding protein P)
- STAB1 (stabilin 1)
- VGLL1 (vestigial like family member 1)

Decreased expression (28):
DUSP4, MMP12, MYC, FOSL1, IER3, PRKCA, VIM, POU2AF1, IGF2BP3, GNAS, REEP1, TFF3, AZGP1, CCN1, ALDH1A1, MAFF, TMEM158, TFF1, CXCL8, IL6, SPOCK1, TM4SF1, DUSP1, DUSP2, EGR1,
CCN2, CD55, LTF
